Gene list: Romidepsin
Species: Homo sapiens
Database: Enrichr library LINCS L1000 Chem Pert Consensus Sigs
Set type: genes differentially expressed after treatment with a drug or compound
Resource: https://maayanlab.cloud/sigcom-lincs/#/Download

Up-regulated or higher (242):
AAMDC, ABCA7, ABCF3, ACOT7, ACSL3, ADCY9, ADRB2, AGT, AKR1A1, AKR7A2, ALDH4A1, ALDOA, ALDOC, ALOX5, AMDHD2, ANKRD46, ARHGAP29, ARHGEF18, ASAH1, ATF3, ATG2A, ATP6V0D1, ATP6V0E2, CACNA2D2, CALCOCO2,
CAPN3, CCNA1, CCND3, CCNF, CD320, CD9, CDK5RAP3, CDKN1A, CDKN1C, CETN2, CFD, CHGB, CHKA, CITED2, CLCN7, COMP, CPVL, CRISPLD2, CTR9, CTSA, CYB5R1, DDX10, DHCR24, DHCR7, DHRS1,
DHRS2, DMXL2, DNAJB1, DNAJC6, DPM1, DSTN, DYRK3, EGR1, EIF4A3, ETV5, EZR, FADS3, FAM117A, FAM50A, FASTKD3, FASTKD5, FBXO2, FDFT1, FOXO4, FUCA1, GALNT6, GATM, GCDH, GM2A, GMCL1,
GNAZ, GOLGA7, GOT1, GPD1L, GPN3, GRN, HERC5, HMG20B, HMGCS1, HSPA1A, ID2, IDI1, IER2, IFI30, IFI6, IFIT1, IMPA1, INSIG1, INSR, ISG15, L1CAM, LGMN, LIPA, LPCAT1, LPIN1,
LRCH4, LSS, LTA4H, LUM, MAGEA3, MAGEA6, MAGEB2, MALT1, MAN2B1, MAOB, MAP1A, MCOLN1, MGST3, MICA, MICALL2, MKNK1, MPC1, MSMO1, MTRR, NAGK, NAT1, NDRG3, NDUFV1, NEU1, NFS1,
NHERF1, NIT1, NLRP2, NOSIP, NPC1, NPRL2, NR4A1, NUP93, OAT, OLFM1, PCMT1, PDCD6, PDE6D, PDP1, PDPK1, PEG10, PEPD, PEX3, PIK3CD, PIK3R4, PLA2G15, PLAAT3, PLD3, PNMA8A, POLB,
POLR2L, POLR3K, POP5, POR, PRDX2, PRKACA, PRPF4, PRSS3, PTGDS, PTPN1, RAB29, RAD51C, RAD9A, RAP1GAP, RBM6, RMC1, RNFT2, ROGDI, RPA3, RRAGC, RSU1, SC5D, SCD, SCGB1D2, SCGB2A2,
SCPEP1, SEPHS2, SERPINE2, SERPINI1, SF3B5, SIGIRR, SIX1, SKAP2, SLC17A7, SLC24A3, SLC25A4, SLC2A6, SLC9A6, SMYD3, SNAP29, SNRNP25, SPATA2L, SPINK2, SPSB3, SQLE, SRD5A1, STAT1, STUB1, STX1A, STX7,
STXBP1, SUN1, TAGLN, TCFL5, TECR, TEX2, TFRC, TIGAR, TIMM17A, TKTL1, TM7SF2, TMEM41B, TMEM50A, TMEM50B, TOB1, TPCN1, TPP1, TPST2, TRAPPC3, TRAPPC4, TRIM37, TSPAN4, TUBB2B, TUBB4A, UBE2S,
UBE4A, USP20, VAMP1, VAMP3, VAMP7, VAT1, VNN1, WASHC4, WDR19, WDR47, WFS1, WIPF2, WIPI1, ZBTB18, ZDHHC11, ZFP36, ZNF331

Down-regulated or lower (248):
PLOD2, TACC2, COL4A2, COL4A6, NBN, DKK1, RAD23B, FKBP11, LMNB1, DSG2, TPBG, GATAD1, STAG1, MLLT11, MARCKS, PERP, AGR2, SINHCAF, KRT5, DHRS7, CLIC2, RBMX, BAZ1A, RAB13, SORBS3,
BIN1, STAT6, ZBTB10, PON2, GPX2, ARAP2, GZMB, NRP1, NFKB1, TAL1, HMGA1, SORBS2, GPRC5A, WSB2, ECPAS, SREK1, ASAP2, PDIA3, CA12, UBE2E1, ANXA1, HSPD1, SOX17, CBR3, STK24,
SIAH2, LRRC41, YWHAE, HSPB1, NNT, KLF4, KAT2B, SEMA3C, GBE1, NRIP1, ADM, KRT18, SLC39A8, EPCAM, MECOM, TP53I3, ADH1C, GALNT12, MSMB, LPP, SLCO1B3, SENP6, PLBD1, HOXB2, CAPN2,
TM4SF1, COL6A2, COL18A1, RCN1, BAG3, CKAP4, GSTO1, ADORA2B, AQP9, MBNL1, LRP10, ARHGEF2, KRT8, CDK2AP1, MICALL1, TEAD4, PRPS2, SLC27A2, CDKN1B, HOXA10, P4HTM, TGFBI, ZNF532, GABRP, APOBEC3B,
TYMS, MAP4K4, NID1, UFC1, MATN2, CSF2RB, TLK1, ITGB5, ALDH5A1, KRT13, FXYD3, CD200, YBX3, TFPI, LAMC1, IFI16, INPP4B, ISG20, DHRS3, FSCN1, TPM1, SLC7A11, RAB25, COL4A5, EOGT,
KCNJ2, ETS2, PTX3, SLC16A1, MZT2A, LAMB1, COL4A1, BTG3, RASGRP1, SLC2A10, ZYX, ID4, NMI, CXCL8, MDFIC, ARHGEF5, KCNK1, XBP1, MAP4K5, FAS, FSTL1, DECR1, HOXB7, MDK, PIR,
DLG5, AQP3, LANCL2, S100P, GSAP, RGS5, LIMS1, NETO2, CASP7, CLU, PDGFA, ANP32B, KEAP1, CYTIP, GNG11, AK4, TNIP1, UBE2E3, AMMECR1, S100A2, FOSL1, ATP9A, USP7, ADI1, USP3,
ELF4, BEX1, LAMA4, SDC2, KRT19, LXN, VWF, ZBTB38, RIPK2, ALCAM, MYOF, KYNU, IGFBP4, ST7, IL1RN, SPATS2L, SPP1, TSKU, SLC35F2, ABCC4, TBL1XR1, CD93, GPX1, HDGF, BCHE,
SMAD3, GABPB1, MGST2, SERPINH1, ZEB1, HDGFL3, DCTD, SALL1, OGFOD3, FHL2, ZHX2, SPAG7, IGF2BP2, IRAK1, GREB1, PSMB8, TXNDC15, SCRN1, IGFBP2, ALDH3A1, RAN, TGIF1, IDO1, AVEN, SMAGP,
SLC7A1, UGDH, TRIP6, RGCC, REEP5, DEK, PCBD1, VOPP1, ZSCAN31, HDDC2, TP53, BASP1, EGFR, TSC22D3, FNDC3B, NSMAF, HMGB2, PRSS23, MYC, HNRNPAB, INAVA, TNS3, ERBB2
